# TUFM

Organism: Homo sapiens
Source: CM4AI KOLF21J CRISPRi Gene Perturbation Atlas, Harmonizome

Up-regulated genes (220):
IRAK1BP1, RPS12, RPL26, LIX1, LY6G6D, PKDREJ, RPL35, LCN15, NOTCH4, ALDH1B1, RPS11, SMS, DTD2, CHRDL2, TM4SF1, OR1I1, GIMAP4, TLDC2, LAMP5, VIT, IGF2R, AMN, AKNAD1, NXF2, BTBD19,
TICAM1, RPL14, CAPN9, PAFAH1B1, CBLIF, HRH4, RPS28, NDRG2, CHAC1, PLD1, DYNC2I1, YIPF7, CNTFR, RAMP3, SAXO6, IK, CORO1A, SPATA31F1, RPL36A, SIX3, CFAP157, OTC, DRC1, SCNN1B, EEF1A1,
TMEM233, LOXL4, SCARA3, PNMA6F, CHRD, CELA2A, IRX5, CLCNKB, ARHGEF38, CAGE1, PRSS54, LRRC8E, C1orf146, HTR6, GASK1A, GOLGA6D, TMPRSS12, SUFU, CNTN6, FOXA1, NFATC1, TFPI, RPS29, OR9H1, RPLP1,
KLRF1, CDKN1C, SPON2, ANXA4, DKK1, ANGPTL7, TECTA, BCL10, CHST1, GPR52, GUCY1A1, TMEM196, NR2F1, GAS1, MMP19, FAM81B, NMBR, VSIR, ESPL1, IL1R1, SPI1, FBF1, C8B, ZNF446, PDILT,
PLPP4, RPL41, CAPS, NDUFA9, TIGIT, RPL37, PRR35, TAS2R5, NPIPB9, CSNK1E, DNAJA1, PLCH2, SNX31, NPSR1, PAPSS1, NEIL2, PROX2, H3-7, PPP2R3A, WNT4, OTOP2, XKR3, C20orf202, SLC47A1, TMEM225B,
NPHS2, BORCS5, PDZRN4, GPX3, HSPA8, GALNT15, CPA1, ACSF2, TNFSF4, CYP2J2, ZNF76, RNF222, CYSLTR1, CACNB3, DOK7, STARD5, PIK3CA, PTCH1, ASB13, ADAMTSL5, ITGB4, APBB3, ASAH2, C11orf96, TNS4,
HBD, LRRC38, CDC42SE2, KCNH8, CMPK2, RPS21, CACNA1S, MAJIN, MAMDC4, MTTP, SMCO1, TMEM132C, CELA2B, SLC36A4, TTC16, RPL32, GAPDH, POTEJ, TBC1D2, DPF3, XTBD1, ANKRD13B, MS4A6E, DNAI3, PLA2G12A,
TDRD9, DPH2, RSPH6A, DENND4A, PRSS55, FOXR1, ADGRF5, RPS24, ZNF618, SLC41A1, GAGE2A, SHISA4, IRX1, MARCHF10, PCDHGB4, WNT8B, KLHL8, CRH, RUNDC3A, PTPN7, EFCAB12, FAM90A26, CGB7, CETP, PGA5,
ESYT2, OR11G2, AMPD1, PADI1, RHOT1, XCL1, SLC4A1, DPRX, AMER2, TPPP3, TAS2R10, LRRC10B, PROC, CPLANE2, EEF1G, RPS16, C18orf63, GAD2, MS4A15, DBX2
